Gene list: Prestwick-1085-6250
Species: Homo sapiens
Database: Harmonizome dataset CMAP Signatures of Differentially Expressed Genes for Small Molecules
Set type: small molecule perturbation
Association: gene-small molecule associations by differential expression of gene following small molecule perturbation
Measurement: gene expression by microarray

Increased expression (100):
- AAK1 (AP2 associated kinase 1)
- ALOXE3 (arachidonate epidermal lipoxygenase 3)
- AMPD3 (adenosine monophosphate deaminase 3)
- AP3D1 (adaptor related protein complex 3 subunit delta 1)
- AP4E1 (adaptor related protein complex 4 subunit epsilon 1)
- ARHGAP44 (Rho GTPase activating protein 44)
- ARL2BP (ARF like GTPase 2 binding protein)
- ATRNL1 (attractin like 1)
- BAIAP2 (BAR/IMD domain containing adaptor protein 2)
- BCAP29 (B cell receptor associated protein 29)
- BCL11A (BCL11 transcription factor A)
- BCL2L11 (BCL2 like 11)
- C14orf93 (chromosome 14 open reading frame 93)
- C8ORF60
- CACNA1A (calcium voltage-gated channel subunit alpha1 A)
- CAMK2G (calcium/calmodulin dependent protein kinase II gamma)
- CASP1 (caspase 1)
- CAVIN1 (caveolae associated protein 1)
- CCDC57 (coiled-coil domain containing 57)
- CLCF1 (cardiotrophin like cytokine factor 1)
- CLCN7 (Cl-/H+ antiporter 7)
- CRABP1 (cellular retinoic acid binding protein 1)
- CTDP1 (CTD phosphatase 1)
- CTH (cystathionine gamma-lyase)
- DCAF1 (DDB1 and CUL4 associated factor 1)
- DNAJC17 (DnaJ heat shock protein family (Hsp40) member C17)
- DYRK3 (dual specificity tyrosine phosphorylation regulated kinase 3)
- EHD2 (EH domain containing 2)
- FBXO11 (F-box protein 11)
- FBXW10B (F-box and WD repeat domain containing 10B)
- FHL1 (four and a half LIM domains 1)
- FNTB (farnesyltransferase, CAAX box, subunit beta)
- GCNT1 (glucosaminyl (N-acetyl) transferase 1)
- GGA3 (golgi associated, gamma adaptin ear containing, ARF binding protein 3)
- GNAS (GNAS complex locus)
- GOSR2 (golgi SNAP receptor complex member 2)
- GSTCD (glutathione S-transferase C-terminal domain containing)
- HCFC1 (host cell factor C1)
- HDAC11 (histone deacetylase 11)
- HFE (homeostatic iron regulator)
- HYI (hydroxypyruvate isomerase (putative))
- IGLJ3 (immunoglobulin lambda joining 3)
- INCENP (inner centromere protein)
- IRF1 (interferon regulatory factor 1)
- KCTD7 (potassium channel tetramerization domain containing 7)
- KLF6 (KLF transcription factor 6)
- LAMA4 (laminin subunit alpha 4)
- LPIN2 (lipin 2)
- MAP4 (microtubule associated protein 4)
- MFGE8 (milk fat globule EGF and factor V/VIII domain containing)
- MOS (MOS proto-oncogene, serine/threonine kinase)
- MRPL41 (mitochondrial ribosomal protein L41)
- MTCP1 (mature T cell proliferation 1)
- MXD3 (MAX dimerization protein 3)
- MYL4 (myosin light chain 4)
- MYOZ1 (myozenin 1)
- NAAA (N-acylethanolamine acid amidase)
- NDE1 (nudE neurodevelopment protein 1)
- OAS2 (2'-5'-oligoadenylate synthetase 2)
- OASL (2'-5'-oligoadenylate synthetase like)
- OGFR (opioid growth factor receptor)
- OSBPL10 (oxysterol binding protein like 10)
- PCGF2 (polycomb group ring finger 2)
- PCOLCE (procollagen C-endopeptidase enhancer)
- PDE3B (phosphodiesterase 3B)
- PIGC (phosphatidylinositol glycan anchor biosynthesis class C)
- PIK3IP1 (phosphoinositide-3-kinase interacting protein 1)
- PIP4K2B (phosphatidylinositol-5-phosphate 4-kinase type 2 beta)
- PON3 (paraoxonase 3)
- PPP1R3A (protein phosphatase 1 regulatory subunit 3A)
- PRKCQ (protein kinase C theta)
- PTMS (parathymosin)
- RAB36 (RAB36, member RAS oncogene family)
- RBM19 (RNA binding motif protein 19)
- REL (REL proto-oncogene, NF-kB subunit)
- RIN1 (Ras and Rab interactor 1)
- RNF122 (ring finger protein 122)
- RUNDC3B (RUN domain containing 3B)
- SDHD (succinate dehydrogenase complex subunit D)
- SH3BP2 (SH3 domain binding protein 2)
- SLC7A1 (solute carrier family 7 member 1)
- SLC7A8 (solute carrier family 7 member 8)
- SLCO2A1 (solute carrier organic anion transporter family member 2A1)
- SNAPC2 (small nuclear RNA activating complex polypeptide 2)
- SOX2 (SRY-box transcription factor 2)
- SPTAN1 (spectrin alpha, non-erythrocytic 1)
- SRC (SRC proto-oncogene, non-receptor tyrosine kinase)
- SREBF2 (sterol regulatory element binding transcription factor 2)
- SRSF7 (serine and arginine rich splicing factor 7)
- SVEP1 (sushi, von Willebrand factor type A, EGF and pentraxin domain containing 1)
- TAS2R1 (taste 2 receptor member 1)
- TUBA3C (tubulin alpha 3c)
- UNC13A (unc-13 homolog A)
- UTRN (utrophin)
- VPS37A (VPS37A subunit of ESCRT-I)
- WWP2 (WW domain containing E3 ubiquitin protein ligase 2)
- ZCWPW1 (zinc finger CW-type and PWWP domain containing 1)
- ZFPL1 (zinc finger protein like 1)
- ZFYVE9 (zinc finger FYVE-type containing 9)
- ZKSCAN5 (zinc finger with KRAB and SCAN domains 5)

Decreased expression (98):
ZDHHC24, CFD, MYL12A, PLCXD1, PLEKHO1, METTL25B, LOC100272216, ROGDI, ZNF557, TDRD1, KAT2A, CDR2L, F3, LRFN4, TPST2, WLS, ULBP2, SH2D4A, DNM1, TPTE, FGGY, ECHDC3, H2BC4, PIGA, IGFBP2,
VGF, LINC00339, IL17RB, NDST2, ZKSCAN4, NHLRC2, RPS17P5, PECR, PLEKHJ1, INSIG2, CTNNBIP1, VEGFC, IRF7, RNF216, CDT1, ZNF160, CEP192, PYGL, CTSK, XKR8, ROBO1, DBNDD1, PTPN13, RPAP2, SLC46A3,
SCUBE2, GLS2, MTCL1, MAPKBP1, ATAD3A, NAV2, MTMR11, EGLN3, TOP6BL, EPPK1, PTTG3P, ZNF668, LAMB3, MAFB, FAM53B, NPIPB15, PCSK7, SNX16, CHUK, PPCS, CPAP, TAF1A, SPATA2L, TM7SF3, NRGN,
AHCTF1, WDR6, GDAP1, DMTF1, DHX57, DSE, NOL6, ZNF280D, COL9A2, IL15RA, ANKS1A, TFF3, ZNF787, LGMN, TTC17, FBRS, ZMAT3, GUSBP3, PGM1, EFHD2, BCL2L13, AGBL5, MAP3K2
